Organism: Homo sapiens
Source: Enrichr library LINCS L1000 Chem Pert
Set type: genes differentially expressed after treatment with a drug or compound
Resource: https://clue.io/

Up-regulated or higher (92):
ACTN2, AGFG2, ALDH9A1, ALDOA, AMZ2, ANGEL2, ARTN, AURKA, BSPRY, C2CD5, C5, C6orf47, CASP6, CBLL1, CCDC144A, CCR3, CDV3, CENPC, CFAP410, CHST5, CLCNKB, CLEC1B, CNTN1, COPS8, CORO1A,
CREM, CRTAP, CXCL10, CXCL11, CYP1A2, DBNDD1, DCTN5, DHRS2, DICER1, DPM2, DUSP22, DUSP26, EDA, ELK1, EML3, ENSA, EPN2, ESR1, EZH1, FBXO11, FRS3, GAR1, GDI2, GNAI2, HSP90B1,
IGHM, JUN, LARP1, MAN2B1, MNAT1, NPEPL1, NR0B1, NREP, NT5C, NUP62, PHGDH, PLS1, PLXDC1, PLXNA1, PODXL, POLD4, POLG2, POLR2J, PPIG, PTK2B, PXN, QTGAL, RETREG2, RFPL2, RFX1,
RITA1, RPA2, RPL18, RPL31, SGF29, SOD2, SPATA6, SPINK2, SPN, SPPL2B, SRC, SRGN, STIMATE, THAP11, VEGFA, ZDHHC6, ZNF586

Down-regulated or lower (50):
APPBP2, DUSP4, CCHCR1, ALOX5AP, ABCA5, AMDHD2, DUSP3, DLG3, ZWINT, P2RY14, CACNB1, BIRC3, CALU, GNPDA1, BCAR3, LAMA2, ADAMTS12, GP2, DRD2, ZXDB, ZXDC, CCL5, RAD50, PTPN1, ITGB4,
FHL2, NOX4, ATP5PO, KCNA6, LDAH, MFSD1, IL1A, HROB, C7, LPGAT1, TUBB6, HUNK, CARMIL1, HUS1, DAXX, BDH2, NUDT21, ADAMTS7, EHMT1, CDC14A, ASAP2, PPP1R17, FBXO38, APMAP, ZNF821

Set: CPC008 A375 6H-geldanamycin-10.0
